GSE119978,GSE180930 0 V 7 CISPLATIN HUMAN
Homo sapiens, Enrichr library RummaGEO DrugPerturbations 2025

Study: GSE119978, GSE180930
Set type: genes differentially expressed after treatment with a drug or compound
Resource: https://rummageo.com/

Up-regulated or higher (1592):
A1CF, AASS, ABCA5, ABCB1, ABCB7, ABCC1, ABCC2, ABCC3, ABCD3, ABCF1, ABCF2, ABCG2, ABHD4, ACAA2, ACADSB, ACBD3, ACBD5, ACIN1, ACLY, ACO1, ACOT9, ACOX1, ACSL3, ACTA2, ACTN4,
ACTR2, ACVR2B, ADA, ADAM10, ADAM17, ADAM23, ADAMTS4, ADAMTS9, ADD2, ADGRE2, ADGRG6, ADGRL2, ADH6, ADNP, AFMID, AGMAT, AGPAT5, AGPS, AGXT, AHSA1, AIFM1, AIFM2, AK3, AKAP12, AKAP17A,
AKAP7, AKAP8, AKAP8L, AKR1B1, AKR1B10, AKR1C1, AKR1C2, AKR1C3, ALAS1, ALDH1A1, ALDH1B1, ALDH1L2, ALDH2, ALDH3A1, ALDH3A2, ALDH3B1, ALDH7A1, ALG14, ALG6, ALPK2, ALS2CL, ALX4, AMACR, AMFR, AMN,
AMOTL1, AMOTL2, ANAPC7, ANK1, ANKEF1, ANKRD1, ANKRD13D, ANKRD18B, ANKRD30A, ANKS1B, ANKS4B, ANO5, ANXA1, ANXA13, ANXA4, ANXA6, ANXA7, ANXA8L1, AP1G1, AP2A2, AP3M1, APAF1, APBA2, APBB1IP, APH1B,
API5, APLP1, APOBEC3C, APOBEC3D, APOH, APOL2, APOOL, APPL2, AQP3, AQR, AREG, ARHGEF10, ARHGEF11, ARHGEF28, ARHGEF40, ARID3A, ARID5B, ARIH1, ARK2C, ARL14EP, ARSA, ARSL, AS3MT, ASB15, ASNS,
ASRGL1, ATAD1, ATAD3C, ATF3, ATF6, ATIC, ATL3, ATP1B3, ATP2A2, ATP2B1, ATP5F1A, ATP6AP2, ATP6V1A, ATP6V1B2, ATXN7L1, AXL, B3GAT2, B4GALNT1, B4GALT1, BACE2, BACH2, BAG3, BAIAP2L2, BAMBI, BAX,
BAZ1B, BBC3, BBS4, BCHE, BCL11B, BCL2, BCLAF1, BCO1, BDKRB2, BEND7, BEX2, BEX3, BICC1, BLMH, BLOC1S2, BLOC1S3, BLOC1S5, BMPR1B, BMS1, BPNT1, BROX, BRWD1, BTBD10, BTBD9, BTG2,
C10orf90, C12orf75, C1orf115, C1QBP, C1QTNF1, C1R, C1S, C2orf15, C2orf72, C3, C6orf89, CA12, CA14, CA8, CACNA1A, CACNA1D, CACNG5, CADM1, CALCOCO2, CALD1, CALU, CAMK1D, CANX, CAPN12, CAPN3,
CAPN7, CAPRIN1, CARD8, CARMIL1, CARNMT1, CARS1, CAVIN1, CAVIN2, CCAR1, CCBE1, CCDC170, CCDC190, CCDC34, CCDC47, CCDC77, CCN5, CCPG1, CCT4, CCT6A, CCT8, CD44, CD47, CD82, CDC40, CDC42SE1,
CDC6, CDH17, CDH6, CDIN1, CDK12, CDKL1, CDX2, CEACAM1, CEACAM5, CEACAM6, CEBPZ, CEMIP2, CEP120, CEP41, CEP43, CEP55, CES2, CES3, CFAP251, CGREF1, CHAF1A, CHD1L, CHD3, CHD7, CHGA,
CHGB, CHORDC1, CHST3, CHST6, CKAP4, CKMT1A, CLCC1, CLDN1, CLDN2, CLINT1, CLK3, CLPTM1, CLPX, CLSPN, CLU, CLUH, CMBL, CNNM1, CNNM2, CNOT2, CNOT6L, CNOT7, CNTN1, COCH, COG7,
COIL, COL4A1, COL4A2, COL4A4, COL5A2, COL6A3, COLGALT1, COPB1, COPB2, CORIN, CORO1C, COX11, COX15, CPB1, CPEB4, CPLX2, CPSF2, CPSF6, CPVL, CRB1, CRIM1, CRK, CRNKL1, CROT, CSF1,
CSF2RA, CSGALNACT1, CSNK2A2, CSTA, CSTF3, CTNNB1, CTPS1, CTR9, CTSL, CTSV, CUL4A, CXCL14, CXCL5, CXXC1, CYFIP1, CYFIP2, CYP24A1, CYP2S1, CYP3A5, CYP4F11, CYP4F3, CYP51A1, DAAM1, DARS2, DAW1,
DBR1, DCDC2, DCTN1, DDB1, DDB2, DDC, DDIT3, DDRGK1, DDX1, DDX18, DDX23, DDX24, DDX27, DDX3X, DDX42, DDX46, DDX50, DDX51, DDX52, DDX56, DDX6, DEGS1, DEGS2, DELE1, DENND4C,
DENND5B, DEPDC7, DHRS3, DHRS7, DHX29, DHX33, DHX34, DHX36, DHX37, DHX38, DICER1, DIO2, DIS3L, DKK1, DLX6, DNAI3, DNAJA1, DNAJA2, DNAJC22, DNAJC3, DNAJC5, DNAJC7, DNM1, DNMT3A, DNTTIP2,
DOCK5, DPAGT1, DPP6, DPPA4, DPYSL4, DR1, DRAM1, DSC3, DSEL, DSN1, DSTYK, DTL, DTX4, DUS4L-BCAP29, DUSP16, DYNC1I2, DYNLT4, DYRK3, DYRK4, DZIP1, E2F7, EARS2, EBF1, ECD, ECH1,
EDA2R, EDARADD, EDN1, EEF2KMT, EFCAB10, EFL1, EFNA2, EFNA5, EFNB1, EFTUD2, EGFR, EHD1, EHD2, EI24, EID3, EIF2AK2, EIF3A, EIF3B, EIF3C, EIF3M, EIF4A1, EIF4E3, EIF5A2, EIF5B, ELAC2,
ELOVL2, ELOVL4, ELP2, ELP3, ELP4, EMC1, EMC3, EMILIN3, EML1, EML5, EMP2, ENAH, EPAS1, EPB41L1, EPB41L2, EPDR1, EPHX2, EPM2AIP1, EPRS1, EPS8L2, EPS8L3, ERBB2, ERCC8, ERICH5, ERMP1,
ETFA, ETNK1, ETS2, ETV6, EVC2, EXOC8, EXT2, EZR, F2R, F2RL2, F5, F7, FADS2, FAF2, FAM107A, FAM124A, FAM171B, FAM184B, FAM234B, FAM241A, FAM43B, FANCD2, FAR1, FARSB, FASN,
FBXL18, FBXL20, FBXO2, FBXO21, FBXO22, FBXO44, FCHO2, FDXR, FECH, FEM1C, FFAR2, FGA, FGB, FGF23, FGFR1, FGG, FHIP2A, FHIP2B, FKBP11, FKBP4, FLCN, FLRT2, FLRT3, FLVCR1, FLYWCH1,
FOXD2, FOXL2, FOXP1, FOXP2, FOXP3, FRA10AC1, FRMD3, FRMD4A, FRMD8, FST, FSTL1, FTSJ3, FUBP1, FUCA2, FXYD2, FZD5, FZD8, G3BP1, G3BP2, GABRA5, GABRB3, GADD45A, GAREM2, GARS1, GATA3,
GCDH, GCLM, GCM1, GCNT3, GDAP2, GDI2, GDPGP1, GEMIN4, GEMIN5, GFM1, GFOD1, GFPT1, GGH, GGNBP2, GHITM, GJA1, GJB1, GJD2, GLDC, GLS2, GLYAT, GLYR1, GMPS, GNAQ, GNG11,
GNL2, GNL3L, GNPAT, GNPDA1, GNS, GOLM2, GOLT1A, GON4L, GOPC, GOT2, GPALPP1, GPAM, GPATCH4, GPC1, GPD1, GPLD1, GPM6B, GPR75-ASB3, GPR83, GPRC5A, GPRIN2, GPRIN3, GPX2, GRAMD1B, GREB1,
GREM1, GRID1, GRIN2A, GRIPAP1, GRK3, GSPT1, GSPT2, GSR, GSTO2, GTF2E1, GTF2F1, GTF2H2C, GTF3C3, GTPBP4, GVQW3, GXYLT1, GYG1, H4C15, HACD3, HADHA, HADHB, HARS1, HAUS5, HAVCR1, HDAC2,
HDGFL3, HDLBP, HEATR1, HEATR3, HECW2, HELLS, HEPACAM, HEPH, HEXB, HEXIM1, HGD, HGSNAT, HHIPL2, HIBCH, HIF3A, HKDC1, HLA-DQA1, HMGCS1, HNF1A, HNRNPF, HNRNPH2, HNRNPL, HNRNPM, HNRNPU, HNRNPUL2,
HOMER2, HOOK3, HOXA1, HOXA10, HOXA13, HOXA3, HOXA5, HOXA7, HOXB13, HOXB6, HOXB7, HOXB8, HOXB9, HOXC13, HOXC4, HOXC8, HOXC9, HOXD8, HP1BP3, HPD, HPS5, HR, HS1BP3, HSD17B4, HSDL2,
HSP90AA1, HSP90AB1, HSP90B1, HSPA12A, HSPA1B, HSPA2, HSPA4L, HSPA9, HSPD1, HSPH1, HTATIP2, HTATSF1, HTRA1, HYCC2, IBA57, ICA1, ID2, IDE, IDH2, IDH3A, IFI30, IFT54, IGF2BP1, IGF2R, IGFBP4,
IGFBPL1, IGSF9B, IKBIP, IL17RA, IL1R2, IL32, IMMT, INA, INCENP, INKA2, INPP5F, INSL4, INSR, INTS13, INTS2, INTS6, IPO7, IQGAP2, IQGAP3, IREB2, IRF5, IRGQ, IRS2, ITGA7, ITGB1,
ITIH2, ITPRIP, IWS1, JAK1, KAT6B, KAT7, KBTBD11, KBTBD6, KCNJ15, KCNJ2, KCNJ3, KCNK3, KCNMB1, KCNN4, KCTD15, KCTD3, KCTD9, KDM5A, KDM5C, KIAA0408, KIAA0586, KIAA0825, KIAA1586, KIF18B, KIF1C,
KIF21A, KIF3A, KIF5B, KIFBP, KIN, KLHDC7A, KLHL11, KLHL7, KLHL9, KLLN, KPNA1, KPNA4, KPNA6, KPNB1, KRT18, KRT222, KRT81, KRTAP5-4, KYNU, L1CAM, LACTB, LAMB1, LARP4, LAS1L, LATS1,
LBR, LCMT2, LDB2, LDHB, LDHD, LDLR, LDLRAD3, LEO1, LETM1, LGI1, LGR4, LHX8, LILRA5, LIMD1, LIN28B, LIN7A, LINGO1, LLGL1, LMAN1, LMF1, LMO3, LMOD3, LOC102724428, LONP2, LONRF1,
LPAR4, LPIN1, LPIN3, LPP, LRIG1, LRP10, LRP3, LRPPRC, LRRC37A3, LRRC69, LRRC7, LRRFIP1, LRRK1, LRRK2, LSG1, LUC7L3, LYPD4, MACROH2A2, MAFF, MAGED4, MAGED4B, MANBA, MAP1B, MAP3K14, MAP7,
MARVELD2, MAST4, MAT1A, MAT2A, MATN3, MATR3, MAVS, MCCC2, MCM10, MDH1, MDM2, MEMO1, METAP2, MFN1, MFN2, MIA3, MIB1, MICU3, MIDEAS, MIMS2, MISP, MKLN1, MLKL, MLLT11, MLLT3,
MMACHC, MMP1, MNX1, MOCS1, MOGAT3, MORC4, MPHOSPH10, MPHOSPH8, MREG, MRM3, MRNIP, MRPL44, MRPS27, MRPS5, MSI1, MSN, MSR1, MSX1, MSX2, MTA2, MTARC1, MTARC2, MTCL1, MTG1, MTHFD1,
MTMR9, MTPAP, MTREX, MTUS1, MUC13, MUSK, MYADM, MYH10, MYO15A, MYO15B, MYO1A, MYO1B, MYO1E, MYO3B, MYORG, NAA35, NAALADL2, NABP1, NADSYN1, NAP1L2, NAP1L4, NARS1, NAT10, NAT8, NCALD,
NCAPG, NCBP3, NCEH1, NCOA1, NCOA4, NCR3LG1, NDUFA10, NDUFA9, NDUFS1, NDUFS2, NDUFV3, NEDD4L, NEDD9, NEFL, NEFM, NEK9, NEO1, NEUROD1, NEUROD2, NFE2L3, NFIA, NFIB, NFKB2, NFX1, NHLRC2,
NIPA1, NIT2, NKX3-1, NLN, NLRP2, NNMT, NOC3L, NOCT, NOG, NOL6, NOL9, NOLC1, NOM1, NOMO1, NONO, NOP2, NOP58, NOPCHAP1, NOSTRIN, NPAS3, NPPC, NPTXR, NPY1R, NQO1, NR0B1,
NRCAM, NRDC, NRG1, NRG2, NSFL1C, NSMCE3, NSUN5, NT5DC3, NTNG2, NTS, NUAK2, NUB1, NUBPL, NUCB2, NUDT11, NUDT19, NUMBL, NUP107, NUP98, NXPE3, OAF, OAS1, OAS3, OFD1, OGA,
OGFOD1, OLFML3, OPHN1, OPRM1, OPTN, OR1A1, OR1I1, OR2C3, OSR1, OSTM1, OTUD1, OXA1L, OXTR, P4HA2, PA2G4, PAF1, PAFAH1B2, PALLD, PALS1, PAPPA, PAPSS2, PAQR5, PAQR7, PAQR9, PARD6B,
PARP1, PARVB, PATJ, PBX1, PCDH17, PCDH9, PCDHB11, PCDHGA10, PCGF5, PCM1, PCNX2, PCSK6, PCYOX1, PCYT1A, PDCD11, PDCD4, PDCD6IP, PDE10A, PDE12, PDE3A, PDE4B, PDE6A, PDF, PDGFRL, PDHA1,
PDHX, PDK4, PDLIM5, PDZD8, PEBP1, PELP1, PER2, PERP, PFAS, PFKP, PGAP4, PGM3, PHACTR1, PHC3, PHF14, PHGDH, PHLDA3, PHLDB2, PHLDB3, PHYH, PIAS4, PIGO, PIGX, PIK3C2A, PINX1,
PITRM1, PJA1, PLAA, PLAG1, PLAGL1, PLBD2, PLCD3, PLCL2, PLD3, PLD4, PLEKHA3, PLEKHH1, PLEKHH2, PLIN2, PLK2, PLOD1, PLS3, PLXNB1, PM20D1, PM20D2, PNISR, PNMA2, PNMA8C, PNPT1, POC1B-GALNT4,
POF1B, POGLUT1, POLGARF, POLH, POLR1A, POLR1B, POLR1E, POLR1G, POLR3A, POM121, POMZP3, PON2, POTEF, POU3F3, PPARG, PPFIBP1, PPFIBP2, PPIC, PPM1K, PPM1N, PPP1R15B, PPP2R1B, PPP4R3A, PPRC1, PRAME,
PRCP, PREPL, PRKAR2A, PRKCQ, PRNP, PROCR, PRPF19, PRRG3, PRXL2A, PRXL2C, PSAPL1, PSEN1, PSEN2, PSG2, PSMA4, PSMC1, PSMC2, PSMC4, PSMD1, PSMD14, PSMD2, PSME4, PTCD3, PTGDR2, PTGFRN,
PTGIR, PTGR1, PTGR3, PTGS2, PTPN14, PWP1, PXMP2, PYROXD1, QPCT, QPRT, RAB11FIP1, RAB12, RAB39B, RAB3B, RAB3GAP1, RAB3GAP2, RAB3IL1, RAD54L, RALGAPB, RAPGEF4, RARS1, RASGEF1B, RASGRP4, RASL11A, RASSF2,
RASSF6, RAVER2, RBBP5, RBBP7, RBM20, RBM22, RBM24, RBM25, RBM26, RBM28, RBM39, RBM6, RBP4, RC3H1, RCN1, RDH10, RDH11, RDX, REC8, RECQL, RELL1, RELL2, RETSAT, RGPD6, RHOXF2,
RHPN2, RIC3, RIMBP3B, RIMKLB, RIN2, RIOK2, RIOK3, RIOX2, RIPOR2, RLIM, RNASE3, RNASEL, RNF111, RNF122, RNF128, RNF149, RNF152, RNF168, RNF20, RNF215, RNF24, RO60, ROCK2, RPAIN, RPAP3,
RPGRIP1, RPN2, RPS27L, RPS6KA6, RRBP1, RRM1, RRM2B, RRP12, RRP15, RRP1B, RRP8, RSL1D1, RSPO3, RTL5, RUFY2, RUNX3, S100A9, S1PR2, SAFB, SAFB2, SAMD12, SAMD3, SARS1, SART3, SBK2,
SCAF8, SCARA3, SCARB1, SCIN, SCLY, SCML2, SCO1, SCRG1, SCYL3, SDE2, SDHA, SEC16B, SEC23IP, SEC31A, SEC62, SEC63, SELENOI, SEMA3B, SEPTIN10, SEPTIN5, SERINC1, SERINC3, SERPINB9, SERPINE1, SESN1,
SEZ6L2, SF3A1, SF3A3, SF3B1, SF3B2, SFI1, SFRP1, SFRP4, SFTPA2, SFXN3, SGK1, SGK3, SGPL1, SH2D3A, SH2D4A, SH3BP5, SHCBP1, SHH, SHISA2, SHMT2, SHOX, SHTN1, SIMC1, SIRPA, SIRT1,
SIX3, SLC10A4, SLC12A2, SLC12A4, SLC15A3, SLC15A4, SLC16A1, SLC16A4, SLC17A3, SLC17A8, SLC19A3, SLC1A4, SLC1A5, SLC22A3, SLC23A1, SLC24A4, SLC25A3, SLC25A37, SLC25A45, SLC25A48, SLC26A2, SLC26A4, SLC27A2, SLC2A3, SLC30A1,
SLC30A10, SLC33A1, SLC35E4, SLC35F6, SLC35G1, SLC35G2, SLC36A2, SLC39A14, SLC3A2, SLC46A1, SLC46A3, SLC47A1, SLC48A1, SLC4A1, SLC4A1AP, SLC52A1, SLC6A17, SLC6A2, SLC6A8, SLC7A11, SLC7A2, SLC7A7, SLC9A2, SLCO1B3, SLITRK4,
SLITRK5, SLK, SLU7, SLX4IP, SMAD2, SMARCA1, SMARCD3, SMC1A, SMG9, SMIM29, SMOC1, SMOX, SMU1, SNRNP70, SNTB2, SNW1, SNX10, SNX27, SOAT1, SOAT2, SOD2, SON, SOX11, SOX17, SOX6,
SP100, SPAG5, SPAG9, SPART, SPATA17, SPATA18, SPECC1, SPG7, SPNS2, SPPL2A, SPTY2D1, SPX, SQSTM1, SRC, SREK1, SRGAP1, SRGAP2B, SRGN, SRRM1, SRRT, SRSF6, SRXN1, SSB, SSH1, SSRP1,
ST6GAL2, ST8SIA1, STAG2, STAM, STAT1, STAT3, STC1, STIP1, STK31, STK4, STON2, STRN3, STXBP3, SULF2, SULT1A1, SULT1A3, SUPT5H, SUPT6H, SUSD2, SWAP70, SYAP1, SYNM, SYNPO, SYNPO2, SYNRG,
SYT13, TAC3, TACC1, TACC2, TAF3, TAGLN, TARS1, TBC1D7, TBR1, TBX18, TBX2, TBX3, TCAF1, TCEAL9, TCOF1, TCP11L1, TDRD1, TFCP2L1, TFIP11, TFPI2, TGM2, TGOLN2, THBD, THNSL1, THSD1,
THSD7A, TIGAR, TIMELESS, TIMM50, TINCR, TKT, TLN1, TM4SF18, TM4SF20, TM4SF4, TM9SF3, TM9SF4, TMBIM4, TMEM161A, TMEM184A, TMEM185B, TMEM33, TMEM37, TMEM47, TMEM92, TMEM98, TMLHE, TMT1B, TMX3, TNFRSF10A,
TNFRSF10B, TNFRSF25, TNFSF13B, TNKS2, TNPO1, TNPO3, TNRC6B, TNS1, TOB1, TOMM70, TOP2B, TOPORS, TOR4A, TP53, TP53BP2, TP53I3, TP53INP1, TPH1, TPM1, TPM2, TRAM1, TRIM13, TRIM23, TRIM31, TRIM33,
TRIM41, TRIM5, TRIM56, TRIM59, TRIM6-TRIM34, TRIM72, TRIM9, TRIML2, TRMT10C, TRMT11, TRMT1L, TRMT6, TRNP1, TRPC3, TRPM6, TSLIG3A, TSPAN14, TSPAN33, TSPYL1, TSPYL2, TSR1, TTC17, TTC28, TTC39B, TTC7B,
TTL, TTLL10, TUB, TUBA4A, TUBAL3, TUBB2A, TUBGCP5, TUFM, TUFT1, TULP3, TXNL1, TXNRD1, TYSND1, UBA2, UBASH3B, UBE2D4, UBL4A, UBQLN2, UBTF, UBXN4, UCHL1, UGDH, UGT1A1, ULBP3, UMPS,
UPF2, UPK1B, UQCRC2, UQCRFS1, USH1C, USP11, USP15, USP42, USP47, USP7, USP8, USP9X, UTP14A, UTP15, UTP25, VAPA, VAX1, VCAN, VCL, VCP, VGLL3, VIL1, VIM, VLDLR, VPS33A,
VPS35, VPS41, VPS4B, VPS53, VRK3, VSIG10, VSIR, VTN, WASF2, WASHC2A, WASHC2C, WBP11, WDR36, WDR43, WDR81, WIPF1, WIPF2, WIPF3, WNK1, WTAP, XPC, XRCC1, XRCC5, XRN2, YARS1,
YME1L1, YTHDC1, YY2, ZBTB11, ZBTB20, ZBTB38, ZBTB8A, ZC3H14, ZC3H7A, ZC3HAV1, ZDBF2, ZEB1, ZMAT3, ZMPSTE24, ZNF141, ZNF2, ZNF219, ZNF268, ZNF280A, ZNF280B, ZNF281, ZNF302, ZNF316, ZNF317, ZNF337,
ZNF397, ZNF417, ZNF462, ZNF493, ZNF503, ZNF557, ZNF618, ZNF652, ZNF703, ZNF711, ZNF746, ZNF786, ZNF891, ZNFX1, ZPR1, ZSWIM1, ZSWIM8

Down-regulated or lower (1441):
AAMDC, AARD, ABHD11, ABHD12, ABLIM3, ABO, ABT1, ACOT7, ACP5, ACP6, ACTR3C, ACYP2, ADAM15, ADAM8, ADAMTS3, ADAP1, ADGRF1, ADGRG1, ADIRF, ADRA1B, AFAP1, AGAP1, AGBL5, AIF1L, AIG1,
AIM2, AK1, AK2, AKT1, ALDH1L1, ALDOC, ALPK3, ANAPC10, ANAPC11, ANAPC15, ANGPT1, ANKRD22, ANKRD36B, ANKRD49, ANO1, ANP32B, ANTXR2, AP2S1, AP3S1, APRT, ARB2A, AREG, ARF1, ARHGAP24, ARHGAP8,
ARHGAP9, ARHGDIA, ARHGDIB, ARHGEF19, ARHGEF35, ARHGEF4, ARL14EPL, ARL4C, ARLN, ARPC1B, ARPC3, ARPC5L, ARPP19, ARSJ, ATAD3B, ATF4, ATG10, ATG12, ATOX1, ATP5F1E, ATP5IF1, ATP5MC2, ATP5ME, ATP5MF, ATP5MG,
ATP5MJ, ATP5MK, ATP5PD, ATP5PF, ATP6V1G1, ATP8A1, ATXN1, ATXN7L3B, AURKAIP1, B2M, B3GALT4, BAD, BAHCC1, BAIAP2, BAK1, BANF1, BARX2, BBLN, BCAS3, BCL2L2-PABPN1, BCL7C, BCR, BICDL2, BIRC5, BLACAT1,
BLOC1S4, BMP2, BMP3, BNIP3L, BOLA1, BOLA2-SMG1P6, BOLA2B, BRK1, BRME1, BSPRY, BST2, BTBD2, BTC, BTF3L4, BUB1B-PAK6, BUB3, C11orf52, C11orf71, C11orf98, C12orf57, C16orf89, C19orf18, C19orf33, C19orf53, C1orf21,
C1orf52, C1orf56, C21orf91, C22orf39, C8orf33, CAB39, CAB39L, CADPS, CADPS2, CALM1, CALM2, CALN1, CAMK2N1, CAMK4, CAPN8, CARD16, CARD19, CARHSP1, CASP4, CASP6, CATSPER1, CATSPERT, CAV2, CAVIN3, CC2D2A,
CCDC158, CCDC167, CCDC169, CCDC171, CCDC18, CCDC24, CCDC33, CCDC57, CCDC69, CCDC85B, CCL26, CCL28, CCNB1IP1, CCNB3, CCNG2, CCNI, CCR3, CCSER1, CD163L1, CD276, CDA, CDC42EP1, CDC42EP3, CDC50B, CDCA4,
CDCP1, CDH15, CDK14, CDK2AP2, CDK4, CDKN2A, CDKN2B, CDKN3, CEBPD, CENATAC, CENPA, CENPB, CENPH, CENPM, CENPS-CORT, CENPU, CENPX, CFAP20DC, CFAP68, CGAS, CGNL1, CHCHD10, CHCHD2, CHCHD5, CHCHD7,
CHEK2, CHLSN, CHMP1A, CHPF, CHRM3, CHURC1-FNTB, CIB1, CIDEB, CITED2, CKB, CKLF, CKS1B, CKS2, CLDN10, CLDN3, CLDN4, CLDN7, CLIC1, CLPTM1L, CMC1, CMC2, CMSS1, CMTM7, CMTM8, CNKSR1,
CNRIP1, CNTNAP4, COA1, COA4, COA5, COL8A1, COMMD1, COMMD5, COMMD6, COMT, COPE, COPS9, COPZ1, COQ4, CORO1A, COTL1, COX14, COX16, COX17, COX20, COX4I1, COX6A1, COX6B2, COX7A2, COX7A2L,
COX7B2, COX7C, COX8A, COXFA4, COXFA4L3, CPLX1, CRABP2, CRIP2, CRYBG1, CSAG1, CSAG3, CSKMT, CSNK1D, CSNK1G2, CST3, CSTB, CTDSP1, CTDSPL, CTDSPL2, CTHRC1, CTIF, CTNNBIP1, CTSD, CTXN1, CUTA,
CWC15, CXCR5, CXXC5, CYB561, CYP27C1, CYP2C9, CYP2E1, CYP2J2, CYSRT1, DAPP1, DBI, DCAF11, DCN, DCPS, DCTPP1, DCXR, DDX43, DDX60, DEK, DENND1A, DENND2D, DEPP1, DEPTOR, DERPC, DGCR6L,
DHCR24, DHRS11, DHRS2, DHRSX, DLX3, DMAC1, DMKN, DNAH11, DNAJA4, DNAJC15, DNAJC17, DNAJC19, DNLZ, DNM3, DNPEP, DNTTIP1, DPM2, DPM3, DPYD, DRAP1, DRC10, DRC12, DSG3, DTD1, DTNA,
DUT, DVL1, DYNC1I1, DYNC2H1, DYNC2I2, DYNLL1, DYNLRB1, DYNLT1, DYNLT3, E2F1, EDF1, EDIL3, EDNRA, EEF1AKMT1, EEF1B2, EEF1D, EEF1E1, EEFSEC, EFEMP1, EFHD2, EFNA1, EFNB2, EID1, EIF1, EIF3H,
EIF3I, EIF4E2, EIF4EBP1, EIPR1, ELAVL2, ELL2, ELMO3, ELOB, ELOC, EMB, EMC4, EMP1, ENDOV, ENKD1, ENOX2, ENPP5, ENSA, ENY2, EPCAM, EPHA1, EPHA7, EPHB2, EPHX4, EPN3, EPSTI1,
ERG28, ERI3, ERICH2, ERP27, ERVK3-1, ESRP1, ETFRF1, ETV1, ETV7, EVA1A, EVI5L, EXOSC4, EXT1, EYA1, FAM110A, FAM133A, FAM174C, FAM3C, FAM89B, FASN, FAU, FBLN2, FBN1, FBP1, FBRSL1,
FBXL13, FBXO27, FBXO8, FBXO9, FBXW5, FCMR, FCRLB, FGF13, FGFRL1, FGGY, FHIP1A, FIBCD1, FKBP1A, FKBP2, FKBP8, FLOT1, FMC1-LUC7L2, FMN1, FMNL3, FMO5, FMR1NB, FNBP1, FOSL1, FOXK2, FOXN3,
FOXP4, FOXR2, FRMD5, FSCN3, FSIP2, FURIN, FUT8, FUT9, FXYD3, FXYD5, FYN, GABRA3, GAGE1, GAGE12F, GAGE12J, GAGE13, GALNT15, GALNT3, GALNT6, GAS6, GASK1A, GBA3, GBP6, GCA, GCNT1,
GINS2, GIPC1, GJB3, GLO1, GLP2R, GLRB, GLRX5, GMDS, GNA15, GNAI2, GNAO1, GNB1L, GNG10, GNG5, GOLGA7B, GON7, GPAA1, GPC4, GPR158, GPRIN1, GPT2, GPX1, GPX4, GRAMD1C, GRB10,
GRB2, GRHL2, GRK2, GRK6, GSDMC, GSTP1, GSTT1, GTF3A, GTSF1, GUCY1A2, GUCY1B1, GUK1, H1-0, H1-10, H1-2, H2AC25, H2AC6, H2AJ, H2AX, H2AZ1, H2AZ2, H2BC11, H2BC12, H3-3B, H3-7,
H4C15, HACD4, HAX1, HCAR1, HDAC5, HDAC9, HDGF, HEY1, HIGD1A, HIKESHI, HILPDA, HINT2, HLA-A, HLA-B, HMGA1, HMGA2, HMGB2, HMGN1, HMGN2, HMGN3, HNMT, HNRNPC, HNRNPD, HNRNPDL, HOMER3,
HOOK2, HPCA, HPCAL1, HPRT1, HRNR, HS3ST1, HS6ST2, HSBP1, HSD11B1L, HSD17B8, HSPE1, HTR2C, HYI, HYPK, ID1, ID4, IDO1, IDS, IER3, IFI16, IFI27, IFI27L1, IFI27L2, IFI44, IFI44L,
IFITM10, IFITM3, IKZF2, IKZF4, IL20RB, IL31RA, IL7R, ILRUN, IMPA2, ING3, INHBB, INIP, INPP4B, INPP5A, INSIG1, IQCF1, IQCJ-SCHIP1, IRAK1, IRF6, IRF9, IRS1, IRX3, ISCA1, ISCA2, ISG15,
ISG20L2, ITGB6, ITM2C, JPH1, JPT1, JTB, KATNBL1, KBTBD3, KCNMB4, KCNN4, KCNQ5, KCTD8, KDF1, KHDC1, KHDRBS3, KLF12, KLF2, KLF4, KLF7, KLHDC3, KLHL13, KLK10, KLK6, KRT19, KRT78,
KRTCAP3, LAD1, LAGE3, LAMA4, LAMC2, LAMTOR4, LAMTOR5, LAPTM5, LDHC, LGALS1, LGALS3, LGALS3BP, LHX1, LIMK2, LMO4, LNP1, LOC102724023, LOC102724560, LOC112694756, LOXL2, LRATD1, LRBA, LRG1, LRP5, LRRC75A,
LRRC8A, LRRCC1, LRTOMT, LSM2, LSM3, LSM4, LSM6, LSM7, LSMEM2, LTAP1, LTO1, LY6E, LY6K, LYPD1, LYPD3, LYPD6, LYPLA2, LYRM4, LYSET, MAB21L3, MAB21L4, MACROD1, MAD2L1, MAEL, MAGEA12,
MAGEA8, MAL2, MAML2, MAPK13, MAPK3, MAPK9, MAPKAP1, MAPKAPK3, MAPRE2, MBNL3, MBOAT2, MCMDC2, MCRIP1, MCTP1, MCTP2, MCUB, MDFI, MDK, MEAF6, MECP2, MED22, MED28, MED30, MEF2C, MEIOB,
METTL26, MEX3A, MGMT, MICOS10, MICOS13, MIPOL1, MKNK2, MKRN3, MLLT6, MMP12, MMP13, MOXD1, MPP3, MPP7, MPRIP, MPZL2, MRFAP1L1, MROH6, MRPL11, MRPL12, MRPL13, MRPL14, MRPL20, MRPL21, MRPL24,
MRPL41, MRPL52, MRPL53, MRPL57, MRPS14, MRPS18C, MRPS21, MRPS24, MRPS34, MRPS35, MRPS6, MSI2, MT1E, MT1F, MT1X, MT2A, MTAP, MTFP1, MTHFD2L, MUC1, MUC20, MVK, MX1, MX2, MXD3,
MXRA7, MYBL2, MYCBP, MYCBP2, MYL12A, MYL12B, MYL6, MYL6B, MYL9, MYO1D, MZT1, MZT2A, MZT2B, NAA38, NACA, NAPRT, NAV2, NBDY, NBPF19, NCAPG, NDUFA1, NDUFA11, NDUFA13, NDUFA2, NDUFA6,
NDUFA7, NDUFAF2, NDUFAF3, NDUFAF8, NDUFB1, NDUFB11, NDUFB2, NDUFB3, NDUFB4, NDUFB7, NDUFB8, NDUFB9, NDUFC1, NDUFS6, NEDD8, NEK6, NELFE, NES, NFATC4, NFKBIL1, NFKBIZ, NGEF, NHERF2, NIBAN2, NICOL1,
NKAIN3, NKD2, NKX2-1, NKX6-2, NLRC5, NME2, NMNAT2, NMNAT3, NMU, NOP10, NOS1AP, NOTCH2NLC, NOTCH2NLR, NOX5, NPBWR1, NPC2, NR2F1, NRARP, NRAS, NREP, NRM, NSD2, NT5DC4, NT5E, NTAQ1,
NTMT1, NTN1, NTRK2, NUCKS1, NUDT14, NUDT3, NXF2, NXF2B, NXT1, OAZ1, OCIAD2, ODF2L, OGFRL1, OR10H1, OR4F17, OR51B5, OR56A3, OSBPL10, OST4, OVOL2, OXLD1, PABPC1, PAEP, PAFAH1B3, PAG1,
PAGE5, PAM16, PARD3B, PARK7, PARP10, PARP16, PARP8, PAX9, PAXX, PBX3, PCDH1, PCDH20, PCDH7, PCDHB13, PCDHB15, PCDHGA12, PCDHGA2, PCED1B, PCGF2, PCGF3, PCNP, PCSK1N, PCYT2, PDE5A, PDE6D,
PDGFC, PDLIM4, PDLIM7, PDXP, PEX14, PFDN4, PFDN6, PFKFB4, PFN2, PHF19, PHF5A, PHLDA1, PHLDA2, PHPT1, PIH1D1, PIM3, PITPNC1, PITPNM3, PKIA, PKIB, PKNOX1, PLAT, PLAU, PLCB1, PLPP6,
PMF1-BGLAP, PMM1, PMVK, PNPLA4, POLD2, POLE3, POLE4, POLR1D, POLR1H, POLR2F, POLR2H, POLR2I, POLR2J, POLR2K, POTEI, PPA2, PPARD, PPDPF, PPP1R11, PPP1R14B, PPP1R14C, PPP1R1C, PPP1R35, PPP2R5C, PRDM8,
PRDX2, PREX2, PRKAR2B, PRKCH, PRMT6, PROM2, PRPF38A, PRR11, PRR29, PRR3, PRRG2, PRRG4, PRSS22, PRSS23, PRSS8, PSD3, PSMA6, PSMB1, PSMB3, PSMB4, PSMB8, PSMB9, PSME1, PSMG4, PTGES,
PTK6, PTK7, PTMA, PTPMT1, PTPRA, PTPRB, PTRH1, PTRHD1, PTS, PTTG1, PTTG1IP, PXMP2, PYM1, QTGAL, QTMAN, RAB25, RAB31, RAB38, RAB7A, RABGAP1L, RAC2, RACK1, RAD23A, RADIL, RALGPS2,
RALY, RAN, RANBP1, RAP1A, RAP1GAP2, RARA, RARG, RASGEF1A, RASGRP3, RASSF3, RBIS, RBM8A, RBPMS, RBX1, RESF1, RFX2, RGL2, RGS12, RGS19, RGS5, RHEB, RHOA, RHOC, RHOD, RHPN1,
RIMS2, RING1, RMDN1, RNASEH2C, RNF126, RNF138, RNF17, RNF181, RNF212, RNF223, ROMO1, RPA3, RPL10A, RPL11, RPL12, RPL14, RPL15, RPL17-C18orf32, RPL18, RPL18A, RPL19, RPL21, RPL22, RPL23, RPL23A,
RPL26, RPL27, RPL28, RPL29, RPL3, RPL30, RPL31, RPL32, RPL34, RPL35, RPL35A, RPL36, RPL36A, RPL37, RPL37A, RPL38, RPL39, RPL39L, RPL41, RPL5, RPL7, RPL7A, RPL8, RPL9, RPLP0,
RPLP1, RPLP2, RPP21, RPS10-NUDT3, RPS11, RPS12, RPS13, RPS14, RPS15, RPS15A, RPS16, RPS17, RPS18, RPS19, RPS19BP1, RPS2, RPS20, RPS21, RPS23, RPS25, RPS26, RPS27, RPS27A, RPS28, RPS29,
RPS3, RPS3A, RPS4Y1, RPS5, RPS6KA2, RPS7, RPS8, RPS9, RPSA, RPSA2, RSAD2, RSPH10B2, RTKN2, RTL8A, RTL8B, RTL8C, RUMY2, RUMY4, RUNX1, RUNX2, RXRA, RXRB, S100A10, S100A11, S100A13,
S100A2, S100A4, S100A6, S100A9, S100P, SACK1A, SAMD9, SAMD9L, SAPCD2, SATB1, SBF1, SCAND1, SCARF1, SCFD2, SCNN1A, SDC2, SDHAF4, SDR16C5, SDR42E1, SEC14L1, SEC61B, SEC61G, SECTM1, SELENOH, SELENOW,
SEM1, SEMA3A, SEMA4A, SEMA4B, SENP7, SEPTIN9, SERF2, SERPINB5, SF3B6, SH3BGRL3, SH3BP1, SH3BP2, SH3GLB2, SHB, SHISA5, SHLD1, SIAH2, SIPA1L1, SIVA1, SKA2, SLC12A8, SLC16A14, SLC16A3, SLC16A7, SLC25A10,
SLC25A26, SLC25A39, SLC25A5, SLC25A6, SLC2A12, SLC2A4RG, SLC30A9, SLC37A2, SLC39A11, SLC39A4, SLC44A2, SLC50A1, SLC51A, SLC52A3, SLC8A1, SLFN12, SLFN13, SLIRP, SLIT2, SLITRK6, SMAGP, SMARCA4, SMC1B, SMDT1, SMIM10,
SMIM14, SMIM19, SMIM22, SMIM24, SMIM29, SMIM30, SMIM31, SMN1, SMUG1, SMURF2, SMYD3, SNAI2, SNCAIP, SNCG, SNRPC, SNRPD2, SNRPE, SNRPF, SNRPG, SNRPN, SNU13, SORL1, SOX2, SOX21, SOX4,
SP140, SPA17, SPAG4, SPANXA2, SPANXB1, SPATC1L, SPATS2L, SPCS1, SPIDR, SPINK5, SPINT1, SPIRE1, SPRY1, SPTB, SPTBN1, SPTLC3, SRD5A1, SRMS, SRP14, SRP9, SRSF2, SS18L2, SSBP2, SSBP3, SSNA1,
SSR2, SSR4, SSU72, ST14, ST6GALNAC5, STAC, STAG3, STAP2, STARD10, STC2, STING1, STK11, STK24, STMN1, STS, STX8, SUB1, SUMO2, SUPT3H, SURF1, SVBP, SVIP, SYCE1, SYCE1L, SYCP2,
SYK, SYNE4, SYNGR3, SYT1, SYT10, SYT7, SYTL1, SYTL3, SZRD1, TACSTD2, TADA3, TAF12, TAF1D, TAGLN2, TANC2, TAS1R3, TBC1D16, TBC1D22A, TBCA, TBCD, TBPL1, TCEA3, TCF19, TEAD2, TFDP1,
THEM6, TIAM1, TIGD7, TIMM17B, TIMM8B, TIMM9, TIMP1, TIMP2, TINAGL1, TJP2, TK1, TMA7, TMC6, TMC8, TMCO4, TMEM106C, TMEM107, TMEM108, TMEM123, TMEM125, TMEM129, TMEM134, TMEM139, TMEM141, TMEM14B,
TMEM14C, TMEM154, TMEM156, TMEM167A, TMEM183A, TMEM191C, TMEM216, TMEM25, TMEM256, TMEM258, TMEM265, TMEM39B, TMEM45B, TMEM54, TMPRSS11E, TMPRSS13, TMPRSS4, TMSB10, TMSB4X, TMTC2, TNFAIP8L2-SCNM1, TNFRSF12A, TNIK, TNNC1, TNNI3,
TNNT1, TOMM22, TOMM5, TOMM7, TOP6BL, TOX4, TP53RK, TPD52, TPI1, TPM3, TPRN, TPT1, TRAF7, TRAPPC2L, TRAPPC9, TRIB2, TRIM2, TRIM61, TRIOBP, TRIQK, TRMT112, TRPT1, TSC22D1, TSC22D3, TSEN15,
TSPAN1, TSPAN5, TSPO, TSTD1, TTC36, TTC9, TTLL11, TUBA1A, TUBA1C, TUG1, TUSC2, TWSG1, TXNDC17, TXNIP, UBA52, UBALD2, UBB, UBE2C, UBE2D2, UBE2D3, UBE2E3, UBE2J2, UBE2K, UBE2S, UBE2V2,
UBL5, UBXN11, UFM1, UGT8, ULK2, UPP1, UQCC2, UQCC5, UQCR10, UQCR11, UQCRB, UQCRH, UQCRQ, URM1, USF2, UTRN, UXT, VAMP4, VAV1, VAV2, VCF2, VCX, VCX3B, VEGFA, VEGFB,
VKORC1, VMP1, VPS13B, VPS28, VPS72, WASHC3, WBP2, WDR45B, WDR54, WFDC2, WFDC3, WNK3, WNT7A, WNT9A, XAGE1A, YDJC, YIF1B, YWHAZ, ZBED11, ZBED2, ZC4H2, ZCCHC24, ZDHHC14, ZDHHC3, ZFAND1,
ZFP28, ZFP41, ZIK1, ZNF132, ZNF135, ZNF185, ZNF197, ZNF253, ZNF280C, ZNF3, ZNF300, ZNF334, ZNF347, ZNF418, ZNF486, ZNF511, ZNF524, ZNF528, ZNF544, ZNF556, ZNF577, ZNF584, ZNF600, ZNF608, ZNF625,
ZNF649, ZNF676, ZNF677, ZNF681, ZNF682, ZNF701, ZNF706, ZNF718, ZNF726, ZNF761, ZNF790, ZNF814, ZNF85, ZNF883, ZNRF1, ZSCAN18
